# Nisoldipine-1125 mg/kg in Water-Rat-Liver-5d

Organism: Rattus norvegicus
Source: Enrichr library DrugMatrix
Set type: genes differentially expressed in rat or human cells and tissues after a compound
Resource: https://ntp.niehs.nih.gov/drugmatrix/

Up-regulated or higher (335):
Oxr1, Cxxc5, Ddc, Apoa1, Rnls, Capn15, LOC682217, Dusp11, Churc1, Glod5, Scn4a, Cnot8, Ccl22, Ghdc, Zfand6, Rps6, Clpx, Sc5d, Mrps5, Egln1, Trio, Clta, Man2a1, Acsl4, Cops9,
Ptcd3, Rps10, Cblb, Rnase4, Ndufb11, Mogs, Dnajc3, Tacr1, Tpt1, Glyatl2, Rfx1, Lamp2, Pon1, Slc38a4, Akr7a3, Rps20, Zdhhc20, Rexo2, C5l1, Sars1, Acaa2, Ddx27, Foxa2, Apoc1, Nr2f2,
Ddx6, Rpl12, Adap2, Fyttd1, Pc, Tmem205, Tmem50a, Desi2, Nfib, Cbll1, Ndufb8, Sert1, Tmed9, Inhbe, RGD1564906, Spp2, Pts, Mmp2, Ppp3ca, Timm8a1, Gars1, Ndufa5, Park7, Atp2b1, Gbe1,
Atp6v1a, Sod1, Ca3, Nipsnap3a, Dyrk2, Ndufb5, Rps17, Etf1, Pdlim5, Ube2g2, Itih4, C2, Txn1, RGD1565157, Lman1, Psmd2, Psmd4, Tcf4, Mgat3, Stat3, Paics, Scp2, Alb, Pabir1, Gsta3,
Rpl35a, Tnfrsf9, Sod2, Araf, Cstb, Prelid1, Cyp51, Cisd1, Lage3, Trrap, F10, Mrpl18, Cideb, Mrpl45, Glul, Dnajb9, Tsc22d4, Osgin1, Tgoln2, Cldnd1, Plpp3, Etfb, SULT1C1, Tmem147, Acox2,
Prkar2a, Palm2akap2, Alad, Stt3b, Psma6, Lamtor2, Pah, Fabp7, Bach1, Hnrnpm, Rab8b, Itpa, Ran, Prodh2, Gda, Trappc13, Son, Slc40a1, Pum1, Fahd2a, Cyb5a, Nlgn2, Psmb4, Cpne3, Creg1,
Qki, Avpr1a, Cnot7, Kmt2b, Hmga2, Mrpl43, Mbl1, Sertad2, Jmjd1c, Serpina10, Nus1, Ube2b, Lamp1, Nme2, Rpl32, Ndufa3, Pacc1, Cfl1, Acadm, Pgap6, Kdm5b, Tmem256, Dnajc15, Srrm2, Rai14,
Mrpl16, Mdh2, Pex19, Med1, Cdk19, Rps3a, Emc3, HSD3B, Pecr, Cyp1a2, Daam1, Dnpep, Pxmp2, Os9, Gsta2, Nme1, Cavin3, Cnot10, Zfhx4, Ccl6, Echs1, Tor1aip1, Nptxr, Chst10, Tubb4b,
Banf1, Fmo5, Apoa2, Smpd1, RGD1561181, Prph, Clic2, Uqcc2, Lrp6, Znrf1, Gstt3, Psma4, Ibsp, Cmbl, Maf, Icam1, Myo9b, Papola, Mag, Klf9, Cyp7a1, Rps19, Add3, Urod, Mycbp2,
Gc, Fam162a, Csde1, Pgap2, Ankrd13c, Rps8, Bmpr2, Rps11, Ttc13, Pklr, Smad5, Ncoa1, Llph-ps1, Hnrnpk, Fth1, Uqcrh, Phb2, Mef2a, Serpina3c, Wdr37, Use1, Cyp3a18, Pcbp1, Slco2b1, Mrpl41,
Gadd45gip1, Akap4, Atp5f1c, Larp4b, Auh, Tceal8, Slc25a30, Wdfy1, Pcmtd2, Tmem135, Fetub, Ccnt2, As3mt, Cul3, Gpatch8, Tceal9, Galnt2, Mgat4b, F5, Farsb, Krcc1, Mrpl15, Erlec1, C9, Apcs,
Ybx1, Ddx24, Selenoi, Kcna2, Vdac3, Sppl2a, Txnip, Jade1, Atp5f1a, Zfp36l1, Ip6k1, Irf2bpl, Tcp1, Id2, Ubl3, Copz1, Kank1, Secisbp2l, Dapk1, Mrps31, Vegfa, Tmem263, Ints13, Pxmp4, Adora3,
Dusp2, Hectd1, Ikzf5, Popdc2, Shmt2, Mtdh, Ugdh, Mxd4, C13h1orf115, Ndufs2, Atp6v0b, Myadm, Rarres2, Fabp1, Rbbp7, Amfr, Alcam, Dlc1, Psmb10, Faap24, Lyplal1, Zcchc7, Cdh1, Nf1, Lrig3,
Rpl23, Cyp2c6, Vps51, Acly, Bri3, Pemt, Egfr, Rrp7a, Tmed10, Asic3

Down-regulated or lower (265):
Abcc2, Abcc6, Abhd14b, Acad8, Acadl, Acads, Acox1, Acsl1, Acta2, Adh1c, Adi1, Adtrp, Agt, Ahcy, Akr1c14, Akr1d1, Aldh3a2, Amacr, Aox1, Apoa5, Apoe, Arf5, Asgr1, Aspg, Tat,
Atp5f1d, Atp5mc1, Atp5mc2, Atp5mc3, Atp5pb, Azgp1, Baat, Babam2, Bsg, C18h18orf32, C1qa, C1qb, C1s, C3, C4bpa, C4bpb, Camk1, Canx, Cbs, Ccdc47, Cd14, Cd302, Cd74, Cdo1, Cebpa,
Ces1c, Cfi, Cldn3, Clu, Cmpk1, Col18a1, Comt, Copb2, Cox5a, Cox7b, Cp, Cpq, Crem, Crot, Csad, Csrp1, Cth, Ctsc, Cxcl12, Cycs, Cyp2a2, Cyp2c11, Cyp2c22, Cyp2e1, Cyp4f6,
Dhtkd1, Dmgdh, Uox, Dpyd, Dpys, Dram2, Dstn, Dus1l, Ebp, Eci3, Ehhadh, Ei24, Eif4a1, Ephx1, Ethe1, Fads1, Fads2, Fah, Fbp1, Fcna, Fgb, Fmo1, Ftcd, Furin, Gamt,
Gckr, Gdi2, Gjb1, Gls2, Gnmt, Grhpr, Gstm1, Hacl1, Hadh, Hal, Hao2, Herpud1, Hoga1, Hp, Hprt1, Hrg, Hsd17b10, Hsd17b2, Hsd17b6, Hsd3b7, Hspa5, Hspb8, Hspe1, Igfbp3, Insig2,
Isoc2b, Itih3, Ivd, Khk, Kynu, Lcat, Ldha, Ldhal1, Lipc, Lrp1, Maob, Map2k5, Masp2, Mgat1, Mgst1, Mpc1, Mpnd, Mpst, Mrps23, Msmo1, Mst1, Mtch2, Myh9, Ndfip1, Ndufb10,
Ndufs7, Nedd8, Ninj1, Nit1, Nit2, Nnt, Npm1, Nr1h3, Nr1i2, Nsdhl, Nudt4, Oaf, Orm1, Otc, P4hb, Pbld1, Pccb, Pck1, Pdia3, Pdia4, Perp, Pgk1, Pgrmc1, Pgrmc2, Phlda3,
Pigr, Pitpnb, Plbd2, Plg, Plrg1, Pon2, Ppif, Ppp1cc, Ppp1r3c, Prdx1, Prdx2, Prdx4, Psma1, Psmb7, Psmc2, Pttg1ip, Rack1, Raly, Rcbtb2, Retsat, RGD1565889, Rida, Rnasek, Rnf10, Rpl10,
Rpl10a, Rpl39, Rpl6, Rpsa, Sar1b, Sdc2, Sdf2l1, Sec11a, Sec22b, Selenbp1, Selenof, Selenop, Selenow, Serp1, Serpina11, Serpina3m, Serpina3n, Serpind1, Serping1, Sigmar1, Slc25a10, Slc25a20, Slc25a25, Slc25a3, Slc27a2,
Slc37a4, Slc38a3, Slc66a2, Slc6a13, Snw1, Sparc, Srd5a1, Srsf11, Srsf5, Ssna1, Stac3, Stap2, Suclg1, Sult1a1, Sult1e1, Sult2a1, Tbca, Tm4sf4, Tmbim6, Tmed2, Tmem14c, Tmem176a, Tmem97, Tram1, Trir,
Tsc22d1, Tsku, Tspan12, Tst, Txndc12, Txndc15, Ubqln1, Ugp2, Ugt2b15, Uqcrc2, Urah, Uso1, Vkorc1, Vps25, Vtn
